# CPC001 VCAP 6H-l-732,138-10.0

Organism: Homo sapiens
Source: Enrichr library LINCS L1000 Chem Pert
Set type: genes differentially expressed after treatment with a drug or compound
Resource: https://clue.io/

Up-regulated or higher (8):
- TBC1D1 (TBC1 domain family member 1)
- HAVCR1 (hepatitis A virus cellular receptor 1)
- NUBP2 (NUBP iron-sulfur cluster assembly factor 2, cytosolic)
- PSMD10 (proteasome 26S subunit, non-ATPase 10)
- CPOX (coproporphyrinogen oxidase)
- LPGAT1 (lysophosphatidylglycerol acyltransferase 1)
- DTNA (dystrobrevin alpha)
- DPF2 (double PHD fingers 2)

Down-regulated or lower (5):
APOC4, ASGR2, ASPH, PLEKHH3, RAB11B
